Organism: Homo sapiens
Source: Harmonizome dataset LINCS L1000 CMAP Signatures of Differentially Expressed Genes for Small Molecules
Set type: small molecule perturbation
Association: gene-small molecule associations by differential expression of gene following small molecule perturbation
Measurement: gene expression by L1000 assay

Increased expression (50):
- FMO1 (flavin containing dimethylaniline monoxygenase 1)
- ADRB2 (adrenoceptor beta 2)
- CTH (cystathionine gamma-lyase)
- EDNRA (endothelin receptor type A)
- DCN (decorin)
- C6orf62 (chromosome 6 open reading frame 62)
- PCK2 (phosphoenolpyruvate carboxykinase 2, mitochondrial)
- MYC (MYC proto-oncogene, bHLH transcription factor)
- TXNIP (thioredoxin interacting protein)
- MMP1 (matrix metallopeptidase 1)
- IGLJ3 (immunoglobulin lambda joining 3)
- MAN1A1 (mannosidase alpha class 1A member 1)
- IGFBP3 (insulin like growth factor binding protein 3)
- JCHAIN (joining chain of multimeric IgA and IgM)
- SFRP4 (secreted frizzled related protein 4)
- KLF4 (KLF transcription factor 4)
- NEAT1 (nuclear paraspeckle assembly transcript 1)
- MAFF (MAF bZIP transcription factor F)
- CXCL8 (C-X-C motif chemokine ligand 8)
- HSPB1 (heat shock protein family B (small) member 1)
- PTGS2 (prostaglandin-endoperoxide synthase 2)
- PPP1R15A (protein phosphatase 1 regulatory subunit 15A)
- IGKV1-5 (immunoglobulin kappa variable 1-5)
- ALDH2 (aldehyde dehydrogenase 2 family member)
- GADD45A (growth arrest and DNA damage inducible alpha)
- IGL (immunoglobulin lambda locus)
- ATF3 (activating transcription factor 3)
- HERPUD1 (homocysteine inducible ER protein with ubiquitin like domain 1)
- BMP2 (bone morphogenetic protein 2)
- DNAJB9 (DnaJ heat shock protein family (Hsp40) member B9)
- DDIT3 (DNA damage inducible transcript 3)
- IGHD (immunoglobulin heavy constant delta)
- HMOX1 (heme oxygenase 1)
- IGHM (immunoglobulin heavy constant mu)
- CEBPB (CCAAT enhancer binding protein beta)
- DNAJB1 (DnaJ heat shock protein family (Hsp40) member B1)
- IGKV4-1 (immunoglobulin kappa variable 4-1)
- 1060P11.3
- KRT19 (keratin 19)
- PEG3 (paternally expressed 3)
- XBP1 (X-box binding protein 1)
- HSPA6 (heat shock protein family A (Hsp70) member 6)
- GABRP (gamma-aminobutyric acid type A receptor subunit pi)
- EIF5A (eukaryotic translation initiation factor 5A)
- INHBA (inhibin subunit beta A)
- ARHGEF2 (Rho/Rac guanine nucleotide exchange factor 2)
- MZB1 (marginal zone B and B1 cell specific protein)
- HSPA13 (heat shock protein family A (Hsp70) member 13)
- CXCL2 (C-X-C motif chemokine ligand 2)
- DUSP5 (dual specificity phosphatase 5)

Decreased expression (26):
- ARL6IP5 (ARF like GTPase 6 interacting protein 5)
- ATF5 (activating transcription factor 5)
- AURKA (aurora kinase A)
- B3GNT1
- BST2 (bone marrow stromal cell antigen 2)
- CA12 (carbonic anhydrase 12)
- CCND1 (cyclin D1)
- CDC25B (cell division cycle 25B)
- CTSH (cathepsin H)
- EMP3 (epithelial membrane protein 3 (MAM blood group))
- ERBB3 (erb-b2 receptor tyrosine kinase 3)
- F12 (coagulation factor XII)
- FNBP1 (formin binding protein 1)
- HBB (hemoglobin subunit beta)
- KIF20A (kinesin family member 20A)
- LSM5 (LSM5 homolog, U6 small nuclear RNA and mRNA degradation associated)
- MET (MET proto-oncogene, receptor tyrosine kinase)
- NACC2 (NACC family member 2)
- PLK1 (polo like kinase 1)
- POLR2I (RNA polymerase II subunit I)
- POLR2L (RNA polymerase II, I and III subunit L)
- PTTG1 (PTTG1 regulator of sister chromatid separation, securin)
- SALL2 (spalt like transcription factor 2)
- SS18L2 (SS18 like 2)
- SYNM (synemin)
- ZDHHC3 (zDHHC palmitoyltransferase 3)

Gene list: BRD-K71935468_-666_A375_6.0_h_10.0_um
